Gene list: Mouse liver 5 months vs 24 months GSE25325 aging:287
Species: Mus musculus
Database: Enrichr library Aging Perturbations from GEO
Study: GSE25325
Set type: genes differentially expressed between older and younger samples
Resource: http://www.ncbi.nlm.nih.gov/geo/

Up-regulated or higher (304):
Aacs Abcb4 Abhd14b Acaa2 Acot13 Acsl5 Acss2 Actb Adh1 Adh4 Adipor2 Adk Afm Akr1c19 Alad Alb Aldh2 Aldh3a2 Aldob Ambp Amy2a5 Angptl8 Aplp2 Apoa2 Apoa4
Apoa5 Apoc1 Apoc3 Apoc4 Apoe Apof Apoh Apol7a Apol9a Apom Aqp1 Aqp8 Aqp9 Atf5 Atox1 Atp5f1b Atp5mf Atp5mg Atp5pd Atp6v1e1 Azgp1 B2m Bag1 Bgn Blvrb
Btf3 C1qb C8g Ca3 Cd164 Cd59a Cd81 Cdhr5 Cenpb Ces1d Ces1f Cfd Cfi Cfp Chchd1 Cidea Clec4g Comt Cox4i1 Cox6b1 Coxfa4 Ctsb Ctsc Ctsh Cxcl13
Cyb5a Cpn1 Cyp27a1 Cyp2c23 Cyp2c37 Cyp2c50 Cyp2c67 Cyp2c70 Cyp2d10 Cyp3a25 Cyp4a14 Cyp4f14 Dcn Ddah1 Ddrgk1 Degs1 Depp1 Dhrs1 Dhx32 Dmac1 Dmbt1 Dtnbp1 Ebpl Ech1 Edf1
Eef1g Egr1 Eif3d Eif3i Elovl5 Emc6 F10 Fbxo6 Fcgr4 Fcna Fth1 G6pc1 Gamt Gcgr Glo1 Gm10029 Gm4952 Gm6548 Gpc1 Gpx4 Grb7 Gstk1 Gstm1 Gstm2 Gstt1
Gstz1 Guk1 H2-K1 H2-Q10 H2-T23 Haao Hba-a1 Hbb-bs Hbb-bt Hebp1 Hgfac Hibadh Hint1 Hjurp Hmgcs2 Hpx Hsd17b8 Hsd3b5 Hspb6 Ifi27 Ifi27l2a Insig2 Irgm2 Itgb5 Itih1
Itih4 Khk Kng2 Kynu Laptm5 Lgals1 Litaf Lrp10 Lsm10 Ly6a Ly6e Lyz1 Lyz2 Mbl2 Mcee Mgst1 Mien1 Mif Mrpl17 Mrpl2 Mrpl28 mt-Atp6 mt-Cytb mt-Nd4 Mug7-ps
Mup3 Mup4 Mvb12a Myl6 Nat8 Ndufa7 Ndufs6 Ndufv1 Neu1 Nipsnap1 Nit2 Nr1h4 Nrn1 Nxt2 Oaz1-ps Olfml1 Ormdl3 Osbpl9 Paqr9 Plekhb1 Pnpla3 Poldip2 Pomp Ppia Ppp1r3c
Ppp2ca Prdx1 Prdx4 Prelp Psma2 Psma5 Psmc2 Psmc4 Pter Pttg1ip Raet1b Rap1b Rarres2 Rdh7 Rida Rnpepl1 Rpl10a Rpl23 Rpl24 Rpl26 Rpl29 Rpl3 Rpl31 Rpl32 Rpl34
Rpl36al Rpl38 Rpl39 Rpl9 Rpn2 Rps10 Rps14 Rps19 Rps2 Rps29 Rps3 Rps5 Rps6 Rps7 Rps8 Rps9 S100a10 Samd9l Sar1b Scamp1 Scd1 Selenof Selenop Sema4a Serpina12
Serpina1a Serpina1d Serpina1e Serpina3m Serpina7 Serpinf1 Sgpp1 Shfl Sif1 Sirt3 Slc17a8 Slc19a2 Slc22a1 Slc25a47 Slc40a1 Slco2b1 Spon2 Spop Spp2 Ssr4 St6gal1 Sucnr1 Suds3 Surf4 Szrd1
Taldo1 Tbca Tbcel Timd2 Tm2d2 Tmbim6 Tmem147 Tmem176b Tmem256 Tmie Tmsb4x Tpi1 Trf Tubb5 Ubb Ubb-ps Uba52 Ubxn1 Ugt2b36 Uox Uqcc2 Uqcr10 Uqcr11 Uqcrh Urah
Vsig4 Wfdc17 Wfdc2 Xbp1

Down-regulated or lower (296):
Hp, Selenbp2, Arpc3, Hhex, Acaa1b, mt-Nd1, Sod1, Pcbd2, Hspb8, Prodh2, Ubg, Pabpn1, Arg1, Sds, Tmem205, Tkfc, Hspe1, Creb3l3, Bhmt2, Acadm, Snrpd3, Asgr2, Ttc36, Tst, Prxl2a,
Creld2, Dlst, Ahcy, Mup20, Slc27a2, Serpina1c, Pcbp1, Cyp4a12a, Klf9, Aup1, Ivd, Saa1, Igfbp2, Ndufa2, Dcxr, Aldh4a1, Ephx2, Mt1, Pcyt2, Agmat, Mup1, Serpina10, Slc46a3, Agxt, Acsl1,
Ndrg2, Gpt, Hsph1, Mocs1, Tuba1b, Slc25a25, Cyp2a5, Herpud1, Susd4, Ndufa12, Srpra, Plg, Oat, Ass1, Saa4, Lcat, Fam162a, Cyp2d26, Tmem259, Krt8, Cyp1a2, Gldc, Gabarap, Rbp4, Cbs,
Uqcrc1, Cebpb, Pdia4, Slc25a15, Dnajb1, Gnmt, Fmo5, Ece1, Hagh, Hspa9, Morf4l2, Sdc4, Cst3, F11, Hal, Slc25a10, H2ac10, Selenos, Eif2s3x, Tle5, Gls2, Ebp, Atp5mc3, Psme3, Mknk2,
Cpt2, Ndufs3, Hsd3b7, Eif4g1, Gulo, Pbld2, Cyb5r3, Ugt1a10, Furin, Acy3, Fga, Higd2a, Serping1, C9, Syvn1, Grcc10, BC002163, Clec2d, Serpinf2, Sec61g, Adipor1, Tmem254, Slc25a39, Nudt7, Abcc3,
Rnaset2b, Ndufa1, Hes6, Ddc, Phlda1, Ldha, Lrg1, Jtb, Psmb1, Ppa1, Cyp7b1, Ftcd, C8b, Dhcr7, Hspd1, Hao1, Rpl37, Abat, Hsd17b4, Cyp2d9, Neat1, Nnmt, Chchd10, Stip1, Cyp4v3,
Cyp2e1, Inmt, Apoa1, Slc25a3, C6, Gm4956, Cyp4a12b, Cps1, Gnai2, Odc1, Slc25a5, Sema4g, Gadd45g, Atp1a1, Serpina3n, Cox6c, Ttc39c, Serp1, Itih3, Mia2, Hspa8, Fkbp4, Anpep, Lurap1l, Ndufc1,
Gsto1, Atp5f1d, Gjb2, Wfdc21, Fkbp11, Bag3, Dnajb9, Tspan12, Sod2, Mapk14, Upb1, Iscu, H2ac19, Gstp1, C4a, Rplp2, Rps26, Ccs, Cyp2a12, Acaa1a, Gpx1, Atp2a2, Uqcrc2, Vkorc1, Hsd11b1,
Fah, Pdia3, Cd1d1, Ces3b, Eif4ebp2, Plk3, Rpl41, Etnppl, Cdo1, Slc27a5, Keg1, Hsd17b2, Tomm6, Bckdhb, Pim3, Kyat1, Serpina4-ps1, Cox6a1, Slco1b2, Alas1, Tff3, Aldh1l1, F12, Rplp1, Sardh,
Foxq1, Mat1a, Rnf187, Serinc1, Tax1bp1, Acox2, Cish, Mup21, Mup5, Clptm1, Sec16b, Sord, Hamp, mt-Co2, Aox3, Aspg, Psmb4, Psmd1, Ndufa9, Ang, Bhmt, Msmo1, Proc, Dgat2, Ptms,
Itm2b, Pah, Vtn, Slc38a3, Cyp2f2, Glrx5, Tfr2, Bet1l, Sephs2, Cmtm8, Prdx5, Uba5, Errfi1, Cyp7a1, Nherf1, Ddi2, Tob1, Fh1, Alas2, Reep6, Mrps12, Rps27l, Hsp90b1, Map2k3, Mup6,
Onecut2, Igfbp4, P4hb, Cyp4f15, Laptm4a, Cat, Mup2, Etfb, Slc38a4, Apob, Stard10, Ak3, Ndufs7, Krtcap2, Sec13, Josd2, Echdc2, Cox5a, Gatd3a, C8a, Hsp90ab1
